Set: LJP006 A375 24H-gefitinib-0.37
Species: Homo sapiens
Database: Enrichr library LINCS L1000 Chem Pert
Set type: genes differentially expressed after treatment with a drug or compound
Resource: https://clue.io/

Up-regulated or higher (42):
- CAV1 (caveolin 1)
- PLPP3 (phospholipid phosphatase 3)
- PYCARD (PYD and CARD domain containing)
- CA12 (carbonic anhydrase 12)
- EIF4A1 (eukaryotic translation initiation factor 4A1)
- PIR (pirin)
- MAOB (monoamine oxidase B)
- WNT5A (Wnt family member 5A)
- ST3GAL5 (ST3 beta-galactoside alpha-2,3-sialyltransferase 5)
- APOD (apolipoprotein D)
- GPX2 (glutathione peroxidase 2)
- DDX3Y (DEAD-box helicase 3 Y-linked)
- AOPEP (aminopeptidase O (putative))
- IGKC (immunoglobulin kappa constant)
- PEG10 (paternally expressed 10)
- RNASET2 (ribonuclease T2)
- DDX17 (DEAD-box helicase 17)
- SULT1C2 (sulfotransferase family 1C member 2)
- RADX (RPA1 related single stranded DNA binding protein, X-linked)
- CD9 (CD9 molecule)
- MYLK (myosin light chain kinase)
- GRB7 (growth factor receptor bound protein 7)
- CITED2 (Cbp/p300 interacting transactivator with ED-rich tail 2)
- NPIPB3 (nuclear pore complex interacting protein family member B3)
- NTRK2 (neurotrophic receptor tyrosine kinase 2)
- OSR2 (odd-skipped related transciption factor 2)
- PTPRK (protein tyrosine phosphatase receptor type K)
- CLU (clusterin)
- SYNE3 (spectrin repeat containing nuclear envelope family member 3)
- RHOBTB3 (Rho related BTB domain containing 3)
- SGCE (sarcoglycan epsilon)
- NEB (nebulin)
- FCGBP (Fc gamma binding protein)
- GJA1 (gap junction protein alpha 1)
- RNF128 (ring finger protein 128)
- TOX3 (TOX high mobility group box family member 3)
- MEF2C (myocyte enhancer factor 2C)
- ENPP2 (ectonucleotide pyrophosphatase/phosphodiesterase 2)
- FGFR2 (fibroblast growth factor receptor 2)
- TMT1A (thiol methyltransferase 1A)
- LY6D (lymphocyte antigen 6 family member D)
- BTG2 (BTG anti-proliferation factor 2)

Down-regulated or lower (46):
IFITM3, MECOM, CNR1, GNAS, EMP1, MSX1, KRT7, APLP2, FKBP5, OSBPL10, S100A2, CHGB, SOX11, CX3CL1, PSMA7, LIPG, CCNI, PRSS21, SEZ6L2, PDIA3, TFPI2, NNMT, HBB, SLC20A1, INHBA,
EFNB2, SERPINE1, IGFBP3, CTSZ, CD99, TACSTD2, MEOX2, C2CD2, MSLN, TLR4, ALDH1A3, TNFAIP6, EDN3, CLDN3, LOX, CXCR4, ANPEP, SORL1, TIMP1, GRIA2, SLC16A3
